Gene list: GSE77108 6 V 7 SAHA HUMAN
Species: Homo sapiens
Database: Enrichr library RummaGEO DrugPerturbations 2025
Study: GSE77108
Set type: genes differentially expressed after treatment with a drug or compound
Resource: https://rummageo.com/

Up-regulated or higher (1610):
AAMDC AAMP ABAT ABCA7 ABCB1 ABCG1 ABCG4 ABHD10 ABHD4 ABLIM2 ABLIM3 ABTB2 ACHE ACO1 ACOXL ACSF2 ACSL1 ACSS2 ACVR1B ADAM22 ADAM8 ADAMTS15 ADAMTS4 ADARB1 ADD2
ADGRB2 ADGRL1 ADHFE1 ADIPOR1 ADM ADRB1 ADRB2 ADSS1 AFAP1L2 AFDN AFF1 AGAP2 AGTPBP1 AHCYL1 AHR AIFM1 AJUBA AK4 AK8 AKAP12 ALAD ALDH1A2 ALDH1A3 ALDH2 ALDH4A1
ALDH6A1 ALDOC ALKBH5 ALOX5 AMOT AMOTL1 ANK3 ANKEF1 ANKRD13A ANKRD33 ANKRD33B ANKRD34A ANKRD6 ANKRD63 ANKS6 ANO10 ANO7 ANXA1 APBA1 APLN APLP1 APLP2 APOE APOO APPL2
AQP3 AREG AREL1 ARFGEF3 ARG2 ARHGAP10 ARHGAP26 ARHGAP30 ARHGAP35 ARHGAP45 ARHGAP9 ARHGEF26 ARHGEF3 ARHGEF40 ARID3A ARL3 ARL4C ARMC9 ARMH4 ARRB2 ARRDC4 ASAP3 ASB7 ASIC1 ASMTL
ASPHD1 ASPHD2 ASPNAT ASRGL1 ATF3 ATOH7 ATOH8 ATP1A3 ATP1A4 ATP1B1 ATP23 ATP6V0A1 ATP6V1G2 ATP7B ATP8A1 ATP8B1 ATP8B2 ATRNL1 AVPI1 AXIN2 B4GALNT1 B4GALNT3 B4GALT1 BACH2 BAIAP2L1
BAIAP3 BAZ2A BBS12 BCAS1 BCAS4 BCKDHB BCL11B BCL2L11 BCL6 BCOR BCORL1 BEND4 BEX2 BEX5 BICD2 BMAL1 BMERB1 BMF BMP2 BMP8A BMP8B BNC1 BOC BPHL BRINP1
BRSK2 BSDC1 BTN2A2 BZW2 C11orf71 C12orf75 C14orf132 C15orf40 C17orf100 C17orf107 C1D C1GALT1C1L C1orf21 C1orf226 C1orf52 C1QL1 C1QL4 C1QTNF1 C3 C3orf18 C8orf48 C8orf88 CA12 CACNA1B CACNA1G
CACNA1H CACNG7 CADM1 CADM3 CADM4 CALCOCO1 CALCOCO2 CALHM4 CALY CAMK2G CAMK2N2 CARD16 CARMIL1 CARMIL2 CARMIL3 CARNS1 CASTOR2 CASZ1 CATSPER1 CATSPERZ CAVIN2 CBX6 CBX7 CCDC110 CCDC136
CCDC183 CCDC184 CCDC24 CCDC40 CCDC57 CCDC61 CCDC69 CCDC89 CCDC92B CCN2 CCNA1 CCNB3 CCND2 CCNE1 CCNK CCNO CD274 CD40 CD55 CD70 CD82 CDC20B CDH22 CDK18 CDK5R2
CDKN1B CDKN1C CDKN2D CDKN3 CDO1 CDON CDYL CELSR1 CELSR2 CELSR3 CENATAC CEND1 CEP95 CERS1 CERS4 CFAP263 CFAP65 CFAP77 CFAP91 CFAP95 CFH CGN CGREF1 CHD4 CHD6
CHD7 CHKA CHMP1B CHMP2B CHORDC1 CHPF CHRD CHRM4 CHRNA5 CHRNB1 CHRNB4 CHST2 CHST6 CILP2 CKB CLASP1 CLCN4 CLDN1 CLDN10 CLDN23 CLDN6 CLEC16A CLIP3 CLMN CLSTN1
CLSTN3 CLTCL1 CLU CLXN CMTM8 CNKSR3 CNN3 CNNM2 CNNM4 COL16A1 COL1A1 COL23A1 COL4A5 COL4A6 COLEC12 COQ10A COQ8A CORIN CORO1A CORO2A COTL1 COX6B2 CPA4 CPE CPEB4
CPNE4 CPOX CPXM1 CRACD CRACR2B CREB3L1 CREG1 CRLF1 CRTAC1 CRYL1 CSMD2 CSNK2A2 CSPG5 CSRP1 CSRP2 CTDSP2 CTSH CTTNBP2 CXADR CXCL1 CXCL16 CXCL6 CYB5A CYB5R1 CYFIP2
CYGB CYP2R1 CYP2S1 CYP2U1 CYP39A1 CYP46A1 CYREN CYRIA CYS1 CYSTM1 CYTH3 DAB2 DACT3 DAD1 DAW1 DCAF6 DCDC1 DCTN1 DDHD1 DDIT4L DDN DDX24 DENND1C DENND2C DENND2D
DENND3 DENND4A DEPDC5 DEPDC7 DFFA DHCR24 DHRS13 DHTKD1 DHX16 DIABLO DIP2C DIPK1A DIRAS1 DKK1 DKK2 DKK3 DLC1 DLL1 DLX4 DMBT1 DNAAF19 DNAAF3 DNAI4 DNAI7 DNAJB1
DNAJB5 DNAJC1 DNAJC6 DNER DNM1 DNM3 DOC2B DOCK11 DOP1B DPP4 DRAXIN DRC10 DRC11 DTNA DTX1 DTX4 DUSP10 DUSP12 DUSP28 DUSP5 DUSP8 DUSP9 DYM DYNLRB2 DYRK3
EBF3 EDA EDEM2 EDNRB EEF1A2 EEPD1 EFHC1 EFHC2 EFNA3 EFNB1 EFNB3 EHD3 EID2B EID3 EIF1AD EIF2AK4 EIF3C ELMOD1 ELOVL4 ELOVL6 ELOVL7 EML6 ENAM ENDOD1 ENO2
ENPP5 ENTPD2 EPAS1 EPB41L2 EPHB2 EPHB6 EPOP EPOR ERC1 ERC2 ERCC6 ERG28 ERGIC1 ESYT3 ETHE1 EVI5L EXOC6B EXT1 EXT2 EXTL2 EXTL3 EZR F2RL1 F3 F8A2
F8A3 FAM107A FAM117A FAM117B FAM120B FAM131A FAM131B FAM131C FAM167A FAM168A FAM171B FAM229B FAM234B FAM43B FAM50B FAM53C FANCE FANK1 FARP2 FBH1 FBLN2 FBXL16 FBXO2 FBXO34 FBXO38
FBXO41 FCHO1 FDFT1 FER1L6 FGF11 FGF5 FGFR1 FGFR2 FGFR3 FGFR4 FHIP1A FILIP1L FLT4 FLVCR2 FMN2 FNDC1 FNDC10 FOSL2 FOXA3 FOXE1 FOXL2 FOXO1 FOXO3B FOXO6 FPR3
FRAS1 FRRS1 FTO FUCA1 FXYD7 FYCO1 FYN FZD2 FZD4 FZD5 FZD7 FZD9 GABARAPL1 GABARAPL2 GABBR2 GAD1 GALM GALNT10 GALNT12 GALNT17 GALNT18 GAPVD1 GARNL3 GARRE1 GATM
GBA2 GCAT GCHFR GDAP1 GDE1 GDF11 GGACT GGCX GIMAP4 GIPR GJA3 GJB2 GK GKAP1 GKN1 GLG1 GLI1 GLIPR2 GLIS3 GLRX5 GM2A GMDS GMNN GMPR GNAI1
GNAI2 GNAZ GOLGA7 GPHN GPR137B GPR155 GPR157 GPR160 GPR176 GPRASP1 GPRC5A GPT2 GPX3 GRAPL GRB14 GRB7 GRHL1 GRID1 GRIN3B GRIP2 GRK4 GSDMB GSTM4 GSTO2 GTF3C1
GTPBP1 GUCY1B1 GVQW3 GYG2 GZF1 H1-0 H3C7 HABP4 HACD4 HAND1 HAPLN3 HAS3 HBEGF HCFC1R1 HCN2 HDAC1 HDAC3 HDAC5 HEBP1 HEG1 HERC1 HERC2 HEYL HFM1 HIBADH
HID1 HIF1AN HIP1 HIVEP2 HIVEP3 HLA-DMA HLA-DMB HLA-DRB3 HLA-F HMCN2 HOXA1 HOXA2 HOXA7 HOXD1 HOXD8 HPCAL4 HPS3 HPSE HR HS1BP3 HS3ST1 HS6ST3 HSD17B8 HSFX2 HSPA12A
HSPA2 ICAM5 IDO2 IER3 IFI30 IFNL4 IFT122 IFT172 IFT20 IFT57 IFT70A IFT70B IGBP1 IGF1R IGF2 IGF2BP2 IGF2R IGFBP2 IGSF3 IGSF8 IGSF9 IGSF9B IL11RA IL17B IL17RD
IL31RA IMMP1L IMPA2 ING1 INKA2 INPP4A INPP5K INSR INSYN1 IQCN IQGAP2 IQSEC2 IQUB IRF6 IRS1 IRX3 ISCA2 ITGA1 ITGA7 ITGAX ITM2C ITPR1 JAG1 JAK1 JAM3
JARID2 JPH1 JPT1 KAZN KCNAB2 KCNB1 KCNC3 KCND1 KCNH2 KCNJ10 KCNK13 KCNMA1 KCNMB4 KCNN1 KCNN3 KCNS3 KDM5B KDR KHDRBS3 KHK KIAA0040 KIAA0319 KIAA0319L KIAA0408 KIAA0513
KIAA0930 KIAA1549 KIF1A KIF20B KIF21B KIF5C KIRREL2 KISS1R KLF5 KLF9 KLHDC8A KLHL29 KLRC2 KLRC3 KMT2C KNDC1 KREMEN1 KYAT1 L1CAM L2HGDH LAMB3 LAMP3 LAPTM4B LARGE1 LAS1L
LAYN LDAF1 LDHD LDLRAD3 LGI3 LHX5 LIMA1 LIMCH1 LIPE LIPG LLGL2 LMAN2L LMCD1 LMLN LMO7 LMOD1 LMTK2 LMTK3 LPCAT3 LRBA LRFN1 LRP11 LRP12 LRRC1 LRRC20
LRRC28 LRRC3 LRRC32 LRRC4B LRRC73 LRRC75A LRRC8B LSG1 LTA4H LURAP1L LYPLAL1 LZTS1 MAFA MAGED4 MAGEF1 MAGEH1 MAGEL2 MAGI3 MALSU1 MAML3 MAN1A1 MAN1C1 MANBA MANEAL MAP3K12
MAP3K21 MAP3K9 MAP4K2 MAP6 MAP7 MAP7D3 MAPK15 MAPK8IP1 MAPK8IP2 MAPKAPK2 MAPKAPK3 MAPKBP1 MAPRE3 MAPT MARCHF3 MARK4 MAST3 MAT1A MATCAP2 MAX MBOAT2 MCCC1 MCF2L MDGA1 MEGF9
MEIS3 MERTK METAP1 METTL23 METTL27 MGAT5 MGAT5B MICA MICB MICOS10-NBL1 MINPP1 MITF MKNK1 MLF1 MLLT3 MLYCD MMP15 MMP17 MNX1 MORC2 MORN3 MOXD1 MPC2 MPLKIP MPP2
MPP7 MPZ MRAS MREG MSANTD3-TMEFF1 MSN MSRB2 MT1E MT1F MT1X MTMR14 MUC3B MXI1 MYCL MYEOV MYH10 MYH14 MYH9 MYLK MYO10 MYO18A MYO18B MYO1B MYO1D MYO1E
MYO5B MYORG MYOZ2 MYRIP MYZAP NAA40 NABP1 NAGS NALF2 NANOS1 NATD1 NBEA NCAM1 NCAPD2 NCKIPSD NDRG1 NDRG2 NDRG4 NDUFC2 NEDD4L NEDD9 NEFH NEO1 NEU3 NFE2L3
NFIL3 NFKBIZ NFS1 NGFR NHERF1 NHERF4 NID2 NIPAL3 NIPSNAP1 NIPSNAP3B NIT1 NKD1 NKD2 NLGN4X NLK NME5 NMT2 NOA1 NOG NOL4 NOMO1 NOP9 NOS1AP NOTCH2 NOTCH3
NOVA2 NPAS1 NPC1 NPC2 NPPB NPRL3 NPTN NPTX2 NPTXR NQO2 NR0B1 NR3C2 NR4A1 NR6A1 NRG2 NRGN NRIP3 NRM NRTN NRXN1 NRXN3 NTNG2 NTPCR NUAK1 NUDT11
NUDT16 NUDT6 NUDT7 NUP62CL NUP98 NXPH3 NXPH4 OAF OAZ2 OCA2 ODAD1 ODAD3 OGDHL OGFRL1 OLFM1 OLFM2 OLFML2A OR52E4 OR6K3 ORMDL3 OSBPL6 OSBPL9 OSER1 OTOG OTUB2
OTUD7A OXNAD1 P2RX7 PABPC1L2A PACS1 PADI2 PAFAH1B3 PAIP2B PALD1 PALLD PALM PALM2AKAP2 PALM3 PAPLN PAQR3 PAQR5 PAQR8 PARD6A PARD6G PARM1 PBXIP1 PCDH1 PCDH10 PCDH12 PCDH18
PCDH20 PCDHAC1 PCLO PCSK1N PCSK7 PCTP PCYOX1L PDE1C PDE2A PDE4DIP PDE6D PDGFB PDGFRL PDHA1 PDK3 PDLIM1 PDZD4 PDZD7 PEG10 PELI3 PELO PEX5 PFDN6 PFKFB4 PFKM
PGAM2 PGAP4 PGLYRP2 PGPEP1 PHF13 PHF21B PHGDH PHKA2 PHLDA1 PHLDB2 PHOSPHO1 PI4K2A PIANP PID1 PIKFYVE PITPNA PITRM1 PKN1 PKP2 PLA2G12A PLAAT3 PLAT PLCD1 PLCG2 PLCH1
PLCL1 PLCXD2 PLEKHA5 PLEKHA7 PLEKHH2 PLEKHO1 PLIN5 PLPP2 PLS1 PMP22 PNMA2 PODXL PODXL2 POGLUT2 POLR1D POU4F1 PPARA PPFIA3 PPFIA4 PPHLN1 PPL PPM1G PPM1J PPM1L PPME1
PPP1R10 PPP1R14A PPP1R16B PPP1R3C PPP2R2C PPP3CA PPP4R4 PREX1 PRKCA PRKCG PRKCH PRKCSH PRMT5 PROX1 PRPF40B PRPS2 PRR5 PRRT3 PRRX2 PRSS12 PRSS3 PRSS35 PRTG PSG5 PSMB9
PSMD2 PSMD6 PSME1 PTCH1 PTGS1 PTH1R PTK2B PTK7 PTPN1 PTPN13 PTPN14 PTPN3 PTPRH PTPRR PTPRU PTRH1 PTTG1 PTX3 PXK RAB11FIP1 RAB11FIP4 RAB26 RAB33A RAB36 RAB37
RAB39B RAB3A RAB3B RAB3D RAB3IP RAB40A RAB6B RAB6D RAB7A RADIL RADX RAET1G RAI2 RALGAPA2 RANBP10 RASA4 RASA4B RASD2 RASL11A RASL12 RASSF4 RAX2 RBM11 RBM24 RBPJL
RCAN2 REC8 REEP2 REEP6 RELL2 REM1 REPS1 REPS2 RFESD RFTN1 RFX2 RGPD1 RGS10 RGS17 RGS9BP RHBDL3 RHOBTB3 RHOF RHOU RHPN1 RHPN2 RIC1 RILPL2 RIMS3 RIN2
RIPK2 RIPPLY1 RLN2 RND2 RNF114 RNF122 RNF144A RNF157 RNF167 RNF187 RNF24 RNF41 RNFT2 ROBO1 ROPN1L RORA RPS6KA1 RPS6KA2 RRAGA RRAGB RRAS2 RRP8 RSPH4A RSPH9 RSPO3
RSU1 RTL5 RTN2 RTN4R RTN4RL1 RTN4RL2 RUBCN RUNDC3A RUVBL1 SALL2 SAMD14 SAMD4A SAMD4B SAMHD1 SAP30 SAP30L SARM1 SATB1 SATB2 SBK1 SCAMP5 SCD SCD5 SCML1 SCN4A
SCN4B SCN5A SCPEP1 SDC1 SDC4 SDHA SDHAF3 SEC14L1 SEC61A2 SELENBP1 SEMA5B SEMA6A SEPTIN3 SEPTIN4 SEPTIN6 SERPINE2 SESN3 SEZ6L2 SFMBT2 SFRP1 SFXN2 SGIP1 SGK1 SH2B2 SH2D5
SH3BP5 SH3GL3 SH3PXD2B SHD SHF SHH SHISA7 SHMT1 SHROOM3 SHROOM4 SIAE SIAH3 SIK3 SIN3A SIPA1L2 SLAIN1 SLAIN2 SLC12A2 SLC12A8 SLC15A1 SLC16A13 SLC16A2 SLC17A7 SLC18A3 SLC1A1
SLC22A17 SLC22A23 SLC22A31 SLC22A9 SLC25A10 SLC25A21 SLC25A27 SLC25A37 SLC25A42 SLC25A44 SLC27A1 SLC29A4 SLC2A4 SLC31A2 SLC32A1 SLC36A1 SLC37A4 SLC38A1 SLC39A8 SLC40A1 SLC41A1 SLC41A2 SLC44A2 SLC45A1 SLC46A1
SLC48A1 SLC4A11 SLC4A8 SLC6A15 SLC6A17 SLC6A4 SLC7A7 SLC7A8 SLC8A3 SLC9A9 SLCO5A1 SLIT2 SLTM SMARCC2 SMG7 SMIM10 SMIM10L2B SMIM29 SMYD3 SNAP91 SNAPC1 SNCB SND1 SNPH SNTA1
SNX1 SNX18 SNX22 SNX29 SOBP SOCS2 SOD3 SORBS1 SORL1 SORT1 SPAG17 SPAM1 SPATA17 SPECC1 SPEF1 SPEG SPINT1 SPINT2 SPIRE2 SPTAN1 SPTBN1 SPX SRGAP2 SRPX SRRM3
SRSF9 SRXN1 SSBP2 SSBP3 SSTR1 ST3GAL5 ST6GALNAC3 ST8SIA4 STAC2 STAM STARD5 STARD8 STAT3 STC1 STIM1 STK26 STK39 STMN3 STPG1 STRBP SUFU SUN1 SUSD3 SUSD6 SV2A
SYN2 SYNE3 SYNGR1 SYNGR3 SYNM SYNPO2 SYP SYT12 SYT17 SYT7 SYT9 TAC4 TAFA5 TAGLN3 TANC1 TANC2 TBC1D1 TBC1D16 TBC1D20 TBC1D7 TBC1D8 TBPL1 TBX20 TBX3 TC2N
TCEAL2 TCF20 TCF7 TCF7L1 TCIM TCP11L2 TCTN3 TDRKH TEC TENM4 TENT5B TENT5C TESK2 TEX15 TEX2 TEX261 TFDP2 TFPI2 TGFA TGFBR2 TGIF1 TGM2 THEMIS2 THRA THRB
THY1 TIGD3 TIMMDC1 TIMP2 TIPARP TIPE3 TJP2 TJP3 TLCD2 TLCD5 TLE4 TLL2 TLN2 TM2D2 TM7SF2 TMC4 TMCC2 TMEFF2 TMEM100 TMEM102 TMEM106C TMEM108 TMEM140 TMEM151A TMEM151B
TMEM158 TMEM170B TMEM191C TMEM205 TMEM229B TMEM231 TMEM236 TMEM25 TMEM35A TMEM38A TMEM38B TMEM59L TMEM60 TMEM63C TMEM69 TMEM74 TMEM86A TMOD1 TMOD2 TNFAIP3 TNFRSF11A TNFRSF19 TNFRSF21 TNNI3 TNNT1
TNS1 TOMM34 TOX2 TOX4 TP53BP2 TP53I11 TPBG TPBGL TPCN1 TPD52L1 TPGS1 TPGS2 TPMT TPPP TPPP3 TPST1 TPST2 TRAK1 TRAPPC3 TRAPPC4 TRAPPC6A TRAPPC9 TRIM3 TRIM35 TRIM6-TRIM34
TRIO TRNP1 TRO TSC22D2 TSEN54 TSHZ1 TSKU TSPAN13 TSPAN14 TSPAN15 TSPAN2 TSPAN33 TSPAN5 TSPAN7 TSPAN9 TSPYL1 TSPYL4 TSPYL5 TTBK1 TTC21A TTC24 TTLL10 TTLL6 TTLL7 TTYH2
TUB TUBA4A TUBB2B TUBB4A TUFT1 TUSC2 TWIST1 TXNDC2 TXNIP TYRO3 UBB UBE2E2 UBE2L6 UBL4A UBR4 UBXN1 UCP2 UGT8 ULBP1 ULK4 UNC13A UNC5B UPB1 URB1 UROS
USB1 USH1G USP2 USP32 USP39 UST VAMP1 VASH1 VASH2 VAT1L VCF1 VCL VDR VGLL3 VIPAS39 VIPR1 VLDLR VPS37D VSIG2 VSIR VSTM2L VWA1 VWA5A VWA5B2 WDFY2
WDR19 WDR31 WDR83 WDR91 WDTC1 WFS1 WIPI2 WNK2 WNK4 WNT10B WNT11 WNT2B WNT5A WSCD1 WWC1 XPC YBX2 YIPF1 YLPM1 YPEL1 ZBTB16 ZBTB46 ZBTB48 ZCCHC12 ZCCHC14
ZDHHC11B ZDHHC22 ZDHHC23 ZDHHC3 ZER1 ZFHX2 ZIK1 ZKSCAN3 ZMYND10 ZMYND8 ZNF185 ZNF334 ZNF365 ZNF367 ZNF385A ZNF394 ZNF415 ZNF438 ZNF439 ZNF462 ZNF516 ZNF554 ZNF560 ZNF609 ZNF622
ZNF667 ZNF691 ZNF711 ZNF774 ZNF841 ZNF853 ZNFX1 ZNRF3 ZSCAN2 ZSWIM6

Down-regulated or lower (1580):
USHBP1 PTPN2 BNC2 SLC6A16 TIMELESS PLEKHN1 JADE2 PCDHB5 MAGOHB TACR1 RAD51D KDM2B NME1 PCOLCE2 RNASEH2A ACVRL1 TM9SF1 TACC3 TRNAU1AP TFDP1 TMEM216 C1RL NMBR FOXM1 SLC47A1
PSEN1 EIF2B1 ANKRD30BL TXNDC15 NEK8 PPP4R3A GEMIN4 CKS1B CRTC1 TADA2B SUV39H1 CEP89 CIART DHRSX AFG1L DIO2 AP4M1 GABPB1 MKI67 CNTNAP3 RNLS PIGW C1QTNF5 ELP6 DNAJC7
HNRNPAB SLC35G2 ROBO4 GARS1 SLCO2A1 ARMCX1 TIRAP CHST10 ACCS FAIM ZNF473 PWWP2A TFCP2 NCAPD3 SAYSD1 EXO1 ASPN PNMA1 SEPTIN8 KIRREL1 ECPAS CHST15 CD9 FUT1 ACACA
CBX8 ARSD ZBED1 ARHGEF15 MCRS1 UNK RBBP4 B3GALT6 SLC61A1 ZFAT ABCC5 ZNF85 CTCF ANXA4 BRD2 BCL2L13 PTPRE RAB7B PARP11 TMED1 DKC1 AGO4 AK8 GINS3 SLC25A22
DERL3 AURKA PCDH10 LTBP1 PPP2R3C S100A3 USP11 TET1 LRFN4 APOBEC3F THADA MILR1 PKNOX1 GTF3A ZNF837 NOL12 KBTBD4 TMEM87B DDX17 CUL1 CLSPN ARMC5 GORAB GAR1 CCDC71L
SLC25A25 ERAP2 AUNIP HMGA2 ECH1 COPZ1 PPP4R1 ZFPM2 NDST1 CKAP4 CAB39L SHE MX2 CTNNA1 NEMP1 PPP1R11 TMEM185B SLC35F2 MRTO4 ZNF519 INTS3 NIPSNAP3A ZNF713 CCDC22 TEAD2
AEN PHF14 FBXO5 GTF3C6 GPX8 PMM2 TMEM39B TCEAL4 SPRYD4 ZXDA CCDC122 POU6F1 LXN FAM216A CKAP2L NRDE2 MTA3 PIEZO2 MORF4L1 B3GNT8 ZNF521 LRRC70 NELFCD PABPN1 LACC1
PPIA PTPRJ STC2 GPATCH3 FBXO4 HERC6 GINS2 IDH3B XIAP KBTBD2 RXYLT1 VPS33A EIF1 TUBA1B FNDC4 ARIH2 AGA GPNMB DYNLL1 KDM4A TMEM126A DAZAP2 U2AF2 ATIC DTL
IGF2BP3 ERMAP POGK MGST2 TMEM101 GCNA ATP2A2 OR56B2 COPG1 RMDN1 SPATA31H1 SULF1 NEXN ALPK3 SLTM NLGN1 PKMYT1 UBE2L3 CREM LENG1 NPIPA2 RNASE3 SAE1 MIX23 CDT1
TM6SF1 COMMD3 MVB12B ZNF846 CRPPA ARHGAP27 OAS3 CZIB SLC35B1 SMARCB1 SKA3 UXT PYROXD2 SRSF4 TNFRSF18 RHNO1 TUBB4B FAM168B TM9SF4 ZFX TAF5 SLC39A7 PTGS2 HDAC6 ARMCX6
HJURP NCR3LG1 DUSP3 HIRIP3 KPNB1 TMEM44 TUBB MAST4 NRROS TFRC MTHFD1L PPIF NDST2 MTCH2 ZNF407 ZNF33A BDH2 SPSB1 DMAC2 SF3A1 MRPS7 MGLL PARP4 CTBP2 LRRTM4
POMZP3 APBB2 NRP1 AMIGO2 METAP1D VPS52 FAM114A1 DDX11 AKT1S1 TNFRSF10A KLHL3 AIMP2 RFC4 RABEPK INO80 CASP7 ODF2 HCFC1 ANKRD18B IQGAP3 RRP36 RRM2 RBM4B S100A11 SMPDL3A
PPT1 COL3A1 MCM3 DOLPP1 SMYD5 ACKR4 KCTD15 OAS2 CAMKK2 INO80D SMIM11 GALNT11 BECN1 ART4 LIMD2 DNA2 DUS3L DEGS1 SMIM7 KDELR2 NDUFA6 MPDU1 SRSF8 TMEM254 CASP6
LRP8 MAMDC2 COLGALT1 MAFG MLLT11 CARD8 GABPB2 XRCC4 TRMO TAF9 WDR4 ZBTB3 GIMAP2 MRPL3 SURF4 FES TUBA1A USP5 NFKB1 PDIA3 WDR76 UNG PUS7 HSPA8 ARID1B
TSTD2 SLC25A13 DIS3L CHEK1 RBM39 GDF6 SCARF1 AGPAT3 PSMC3IP TCF19 IQCJ-SCHIP1 DIPK2A DNMT3A TMEM106A HYOU1 RAD51 SHISA3 CLN3 VMA22 FKBP9 GTF2H5 ATG10 PBDC1 NOD1 KCNT2
NSMAF DMAC1 OR1Q1 SHLD2 PRSS23 CCDC149 TYMS PON2 METTL1 PRKCE VRK2 DNAJB12 TMEM41A TRIOBP DNMT1 EWSR1 CIPC PDSS2 AP5S1 CENPO CUL7 RBM28 ATAD5 ULK2 CALML4
FLII SLC39A14 UBXN8 MAPK1IP1L NCS1 DET1 RGS12 CPPED1 EGR1 PDCL3 TNFRSF8 CAPN9 TP53I3 MTHFD2 GRPEL1 ZNF888 LDB2 TMEM39A ORMDL1 SH3PXD2A ALG1 NCOA5 ZC3H7B ZXDB MAGI2
LRRC8D ZNF383 WDR55 FRMD4A DMTN MEPCE SMYD2 CCBE1 TXLNA SAFB ASB1 PRPF38A DROSHA UCN2 CDCA5 MCM6 SDCBP2 BLOC1S2 ADAMTS18 MAFF KIAA1614 LGALS9 EIF4A1 HCLS1 TMEM35B
SIAH1 ABCB10 SSTR5 PSMB5 MPZL3 TLR3 SLC7A5 TREX1 SLC25A15 FIZ1 SLC7A1 CCL2 KPTN FKRP DNMBP HTR1D HTR1B ECSCR B3GALT4 PCDHB7 RBM3 UNC79 SLC39A11 ADA2 SNX5
DMTF1 KDELR3 TK2 RNF135 ZBTB2 PRDM10 TPK1 OXTR SRPRB SEL1L3 MANF ARHGAP11A SULT1B1 PARP2 USP36 PALMD GPATCH4 RFC5 IL33R CALHM2 SLC16A9 ARMC6 SLC7A14 MEAF6 WDR6
YWHAH LRRC41 VSIG10 KRT10 ARFGAP3 NNMT MYOF PLD6 SRP68 IKBIP SACK1H TOR1B NSG1 CDC25B CNRIP1 CDCA8 NUP205 HNRNPLL BNIP1 CHD3 RYR3 ATL1 MIS18BP1 SPAG5 ANAPC15
TPM3 TNFRSF6B USP21 IFI16 RAD51AP1 CAPRIN2 ZNF618 NLRC3 REEP5 HMGN2 DPYSL3 CTPS2 ATG9B POLR3K CACNG6 GTSE1 VAV2 MYO19 CLMP CXCL12 SLC2A10 HAUS8 CCAR1 ARFGAP2 NSD2
GPR107 IL4I1 COPZ2 RNF6 NSD1 EDA2R ZNF701 PLPP3 CYP27A1 TEK SPATA18 SPPL2A MCM7 APOL1 HRNR NACC2 CENPU PIGU PUDP GLT8D1 CRCP MSANTD3 TAS2R10 EPC2 PIAS3
MPPE1 PMEPA1 BUB1B PKN3 CPT1A PRKAR1B MLH1 IL27RA INTS14 PGBD2 ZNF469 ADCK1 DGCR8 ADAMTS1 TMEM237 GPRASP2 LAMA4 PDIA4 TRAPPC13 TRIM8 CDH11 CD44 UHRF1 BLM SEC23B
CTTN FIRRM FICD SLC43A2 DCTN5 MSL3 ZNF710 TMEM87A CD63 SLC25A16 USF1 ZNF202 SMC1A DERL2 KCNH8 DFFB SPHK1 WSB2 FZD8 NIPAL2 SETDB1 KCTD7 STING1 CAPN2 VPS35L
RBM34 PTRHD1 DDX54 PCNT NOP56 POLR3D SMIM10L1 LPIN2 RFC3 TIGAR ORC6 FSTL1 EPHA4 ABRACL PHETA2 ORAI2 MRPL48 PTPRA PRXL2C BMX NPRL2 APOBEC3C IFNAR1 CPSF7 POLH
NCAPG2 ZNF430 PRDX3 TUSC1 N4BP2 COPS7A DCTD KCNK6 METTL25 GTF2I SZRD1 KLHDC1 MYO7B CASD1 PRKX DYNC1LI1 DDX60 KHNYN HMGN1 FAM110D CFLAR PLPP5 ARHGAP19 KIF20A MED18
ZNF621 NUDT15 ENTPD5 ENTR1 SKA1 AXIN1 BCL6B CCT5 NDUFA9 OSBPL10 XBP1 SLC7A6 DDX3Y RBM5 CISD2 MRPL58 APIP RCBTB2 IL6 RBX1 TCOF1 ZNF274 RCN1 SNRNP40 LRIG3
ZNF33B INPP5D ALDH16A1 SRGN EEF2K CCDC85A RTL6 USP24 NUBP2 AVEN E2F1 NUP85 CD37 ITPKB PEA15 NSF SF3B3 MYD88 TACC2 GTF3C2 CNTNAP3B SLC39A4 CDCA7 FUS GANC
MUSK RPN1 PBLD KANSL2 FBLIM1 MLKL RUFY1 PPP1R8 KLHL4 EXOSC10 ICA1 SRSF7 KNL1 PAK1IP1 DUSP11 MAGED2 PNISR POLD3 EPS8L2 PCCB PARP14 CHAMP1 CTHRC1 KLF10 DISC1
NFYC ANLN DSCAM SHLD1 KLHL42 STK11IP PTGIS RPP40 ZNF275 C1orf174 SENP6 BBIP1 FAM124B TAX1BP3 THSD7A MRPL41 LTAP1 SLC37A2 TAL1 CH25H SAMD9L HNRNPM LYRM2 FOXRED2 ZNF675
NAP1L4 TMEM18 CRACR2A SRPRA TOX SHCBP1 CPSF6 MTO1 VEPH1 DPYSL2 DDRGK1 CCND1 PATJ IBA57 ACTR8 KAT5 DNAJA4 NBPF11 ERP27 EME1 FNTA SMARCA1 TMEM209 DHRS4L2 UBXN2A
CAVIN3 PLP2 CYP20A1 CDH15 CUL4A TMEM62 LMNB1 ACTA2 PRNP LRR1 UQCC1 OSTC TIPIN EVC2 UBTF TUBA1C PRDM5 DIMT1 CTSO BTN3A3 MSTN ALYREF KAT8 TSG101 MDFIC
SMURF1 TATDN2 ALG8 HRCT1 RFLNA ZNF16 TANGO6 H3C7 SCN8A TRIM27 ADCY7 TMED7-TICAM2 IFI44 ACTR3 PPP1R15A DDX59 HOMER3 CRAMP1 STK39 SMARCC1 IAH1 RSL1D1 LYAR C1QTNF6 KLF11
SEH1L ZNF92 MGP POLR1B TRHDE FNBP4 COG7 DMAC2L C22orf42 MSRB3 SLC38A5 NANOS3 CCIN SYNJ2 DYSF BTBD6 TRANK1 CMBL STAT5B PSMB2 POGLUT3 CLCF1 MSH3 ITGAE ATF4
USP18 CDH26 ZBTB1 TMEM192 HDGFL3 METTL16 ARL2BP KCNAB1 SUMO2 KLC4 PCDHGA4 ERAP1 FOSL1 GJA5 TTC31 CSTPP1 MID2 PER3 DHX37 FGD5 DDX60L RANGRF CASC3 VCP HDHD2
LSM3 ARL6IP5 IER5L UGDH CCDC190 SLBP SLF2 PRMT2 C1QBP NRBP1 CCNA2 GNE DARS2 LARS2 TBL2 DOCK1 UBE2D4 TRIM5 CDK1 SPOCD1 TRIM22 TFPI ZNF827 PPY MCM4
LRRK1 RAB15 SWSAP1 PLK4 NUTF2 C22orf23 TMX2 FHIP2A CDC6 CBR3 MALL ANKRD65 RBM23 PRICKLE1 TRIP13 PPRC1 CBLN2 ZNF300 FAR2 CHCHD4 RNF103-CHMP3 EPSTI1 KMT5B BRIX1 PIGB
SRSF2 KDM3B EFEMP1 NSUN4 BPTF TMEM220 HHIPL1 CARD11 UBE2Z NCSTN CYB561 WDFY4 ZWINT GJA4 MAP3K6 CTSL RASIP1 ZDHHC4 ARPC1B SETD6 DHRS4 PSMC1 RABGGTA TRIM65 SUSD1
CCDC50 CSE1L PPARG KRT15 LAMB1 CLDN11 BTG3 TGFB1I1 CARD6 TMPRSS4 IFIT5 ADI1 SVIL ALG12 FMC1-LUC7L2 MSL1 FAM219B RBM19 BFSP1 UVRAG BRD8 RABEP2 ZCCHC3 PCBD2 ZNF573
UHRF2 ZNF785 ZNF142 E2F2 HAUS1 ZNF486 BACC1 CIAO2A PLA2G4C CMTM3 MRPS6 PGAP3 UBAC2 YRDC ANXA3 CENPH EIF4ENIF1 ZNF532 MPP4 KRCC1 NHEJ1 LDHA ZNF461 PNRC2 MIS18A
HOXB3 COL5A2 PITRM1 CREBBP AURKAIP1 GDF5 UTP20 LSM7 GIMAP7 MED16 PIK3IP1 AP5B1 RBL1 ATAD2 SCFD2 PLCXD3 HNRNPH1 MCM9 GALC EMP3 COQ7 ZNF367 DPP3 RABIF CERS2
EVA1C MCM5 BRPF3 YARS1 NUF2 FAAP24 TPD52L2 TOE1 HNRNPF ARHGAP24 CLIP1 KEAP1 EIF2B5 HYLS1 WIPI1 ITGB1BP1 ZBTB40 RCC1L H2AC6 ARHGAP22 PLXNA2 DHRS9 PARVA ACOD1 ANKRD10
HDGF DDIAS NIPSNAP2 RAN SLC5A6 THAP1 PNKD URM1 ABCC3 PKD1L1 GDF7 CPNE8 PPCS WEE1 XKRX TMEM138 RBM8A TACSTD2 ADSL DTD1 EIF5 SPG21 ATL3 CCDC200 PRC1
BTN2A1 GFRA1 LRRC51 IFIT2 TUBGCP5 ARPC5L PROSER3 SNUPN RACGAP1 TEF RCCD1 LZIC TRAF3IP2 SLC9B2 STK32B EPC1 FERMT3 KPNA2 TMBIM4 ZGRF1 XRCC6 DNAH1 COA7 HNRNPL ENOSF1
TAF9B WIPF1 VGLL4 GOLGA2 NMI INO80C DCHS1 DEMA1 ITFG2 PIP4K2C ZNF180 IRF9 FANCD2 MRPL11 KIF11 FBXO17 NR2C2AP RAD18 HFE TGFB3 C8orf58 CDK17 SNX12 SNX15 PRR29
OPA3 SEPHS1 USP22 CDC25A LETM2 XRCC2 NMNAT1 SPTBN5 FAM111B PHF19 ZNF83 CCDC80 BUD13 ANKMY1 RIPK1 TXNDC5 PTPRQ SCCPDH LANCL2 SLC36A4 VILL WARS2 METTL3 ZMYND11 DDX39B
CWC22 VCF2 RFC2 DHX34 SETMAR EIF3A CLEC14A FUCA2 TP53 STYK1 MCPH1 CRTC3 SLC29A3 DNPH1 TRIM39 PTPN23 SLC9D1 PSMC5 AKAP8 UBE2Q1 PRKRA ATP9A PER2 WASHC2C SRSF6
SCHIP1 SLC30A5 TEN1 ULK3 JAK3 COMT NLRP4 TOB2 LRRC17 LAMC2 DRAM1 CYTH2 SEC31A UBFD1 LHFPL6 ACTRT3 SLC20A1 ALG13 VDAC1 KIF18B MTMR1 COQ2 CEP15 SLC25A43 ITPA
SNRNP27 E2F6 MX1 APOL2 MED10 ABCA9 BLCAP CHRAC1 MZF1 CRACDL NHSL2 TMEM217 H3-3B WDR5 PDCD1LG2 STIL BORCS7 CTPS1 FASN CENPN SEC24D GNA14 EGFR HSD3B7 FEN1
SMARCE1 IPO11 PRG2 IMMT COMMD7 HINT1 ARHGEF37 CLIC1 MAP2K6 PHF11 ZBTB18 ADAT2 RPL6 C19orf12 ENC1 DTX3L DHRS3 ITPRIPL2 RINL RPRD2 TYRP1 MLIP ZFP82 TCHP POLR2C
PTCHD4 TIMCC COX10 PATZ1 ZNF595 NDUFB2 PARP9 VMA12 TRMT2B ZNF784 GTF2IRD2B SETD7 GPR161 DNAJC9 APOL6 DNAJC5 ARPC3 TNFRSF10D PMCH MRPL15 MOV10L1 ZBTB8A CD34 FAM111A TPM4
NCAPH BRD9 CHST3 COQ6 TYW3 MYBL2 ZC3HAV1 PHLDA2 SERPINH1 SRSF3 ABCA6 SHISA5 ARHGAP31 NDUFAF1 IDNK SPAG7 FDPS KNTC1 CMTR2 GAP43 DCLRE1B ANKRD44 COMMD10 ABCC4 TMEM268
B3GLCT GOSR1 MTHFD1 COL1A2 CD93 PECAM1 ZNF75A MCM10 MELK ZSWIM3 TAF6L FANCI CC2D2A ZC3HAV1L MSRA ADNP PAIP1 PTCHD1 NME6 NUDT17 SLC35E3 AFMID NPEPL1 SNAPC5 ZBTB14
SRSF5 ZCWPW1 FSTL3 DDR2 SLC16A4 AMACR SERTAD1 CHAF1A ZFTA SMAD1 RRS1 DNAH8 RCC1 MAT2A TCF25 C8orf82 NT5C CHTOP SLC20A2 INTS10 HSPA5 PARP12 SMG5 MAGED1 TERF2IP
ACSL5 EIF4E2 RPL22L1 RIOX2 GSTZ1 GNL3 CIP2A TOMM22 CCZ1B DDX27 SFXN1 TONSL TM4SF18 PIP4K2B PRDM15 MGST1 SMG9 IRAK1 DCBLD1 DDX5 PDXDC1 AK5 MED17 TTC27 CNTLN
SLC35D1 SELENOS GMEB1 CDC45 NOX4 CLN6 BID PTS YARS2 FAM120A GNB1 CCNB2 MEX3C SERPINB8 SERTAD4 ZNF678 KAT6B EEF1A1 L3MBTL2 SLC35H1 RCC2 PHF2 MARVELD1 DCPS PLXNA4
LUC7L NUP35 PEF1 POLE3 ANK1 STAT6 MRAP2 PRDM11 CDH2 MORN4 STX2 DRC8 DOCK10 CYP27C1 ZRSR2 EIF4G2 ZHX2 TLK1 TNRC6C EEF1AKMT3 PDSS1 ATF5 RBMX ALG14 TRPV2
TMEM98 WDR33 IRF7 EXOSC2 MRPL9 TMEM91 PSMA1 TOR1A XAF1 RNASE1 POLR2A STS SPATS2L GAL3ST4 PDHX GBE1 PCDH9 TLCD3A DOCK7 MEIS2 TICRR TOPBP1 COX19 DHFR POLDIP3
FBXL13 SOAT2 TMEM143 ATXN10 MTMR2 TMTC4 GDNF BHLHE40 CENPL LY6G5C PPIL1 CRADD CD200 TCERG1 PTPN9 ALDH3A1 VCAN JPT2 SLC25A19 ANAPC16 TENM3 TNFRSF12A GPX7 SEC14L3 PEX26
RMI2 ANAPC7 BIRC5 FDX2 SERPIND1 CHFR LRIT3 TMEM267 KANK1 GIMAP6 CCNB1 FKBP3 KRABD2 WDR77 NDEL1 NFKBIA ZC3HC1 RASA3 TRMT10A CDK2AP1 UFC1 TMEM204 STAMBPL1 SARS1 ZBED5
PARP10 TNS3 ZFYVE26 COL17A1 TK1 RAD54L RUNX1T1 PYROXD1 TSR1 ENOX2 ASF1B GBP1 RHOJ PCNA PGAP1 FBXW4 USP40 RAB22A UBE2C PMF1-BGLAP ZNF410 MGARP MDFI RPL7L1 DENND5B
BRCA1 MDM2 TBC1D5 POLE4 ABCA8 CHURC1-FNTB SHC3 CSTF3 AIFM2 PDGFA TRIM38 HEATR3 HERPUD1 DSN1 GNG11 TUBGCP3 NR1D1 KLHL27 RBM43 TADA2A IPO4 TMCO4 NRF1 CCDC59 TNFRSF14
MLLT10 COPS3 ZNF565 PPM1F HGSNAT
